Set: CPC014 MCF7 6H-hy-70044-10.0
Species: Homo sapiens
Database: Enrichr library LINCS L1000 Chem Pert
Set type: genes differentially expressed after treatment with a drug or compound
Resource: https://clue.io/

Up-regulated or higher (35):
AMDHD2, DECR1, TGFB2, HIGD1B, NOTCH1, PTPN21, TALDO1, NBR1, ISL1, ITGA2, CDC45, OR1D2, TANC2, EPOR, NOX4, RREB1, SOX11, NCR3, DTX2, ABI2, PPP1R14B, FAM182B, REEP4, MAP2K2, RAB3GAP2,
WWC2, RPA1, TDRD3, IFNW1, MTMR7, ZWILCH, MEIS3P1, ZNF512B, NPEPL1, FAH

Down-regulated or lower (16):
HLA-DRA, SUB1, PAPPA2, EXOSC5, RFX5, GPR161, TCERG1, YRDC, BGN, PLK1, JADE2, F11R, GLDC, TSPAN4, DPP6, TRAPPC6A
